Set: TRPM7 KO MOUSE GSE55578 SAMPLE 3039
Species: Mus musculus
Database: KEA3, kinase perturbations GEO library
Content: genes that change after a single kinase is perturbed (GEO study)

Genes (284):
Nbdy, 2610036A22Rik, Pramel39-ps, Acot13, Acta2, Actb, Actn1, Adat2, AF067061, Afdn, Amfr, Amotl1, Antkmt, Anxa2, Anxa3, Anxa5, Arl6ip1, Arl8a, Arpc2, Asah1, Asns, Atf5, Atp5f1b, Atp5mf, Atp6ap1,
Atp6v0e, Atp6v1a, Atxn2, B2m, Bag3, Bcat1, Bex3, Bhlhe40, Bscl2, Ca4, Capns1, Ccdc120, Ccn1, Ccn2, Ccng1, Cct4, Cd151, Cd63, Cd81, Cdc20, Cdv3, Chac1, Chchd10, Cited2, Cldn4,
Cldn6, Cmtm7, Cnih4, Col4a1, Cops6, Cox10, Cox14, Cox6b1, Cox6c, Cryzl1, Csnk1e, Csrp1, Cstb, Ctnna1, Cul4b, Rtl8a, D8Ertd738e, Ddah1, Ddit4, Ss18l2, Dmac1, Dnajc5, Dnmt3l, Dppa5a, Dstn,
Dusp1, Dusp6, Dync1i2, Eef1a1, Eef1b2, Egr1, Eif1, Eif4ebp2, Eif6, Elob, Errfi1, Etf1, F2r, Fabp3, Faf1, Farsb, Fkbp1a, Ftl1, G3bp2, Gab1, Gabarap, Gapdh, Gars1, Ggnbp2, Ginm1,
Gja1, Gm10029, Gm12816, Supt4b, Gm6548, Gng10, Grb10, H19, H2ax, H2az1, H3f3b, Hibadh, Hikeshi, Hint1, H3c13, Hmgn3, Hnrnpc, Hspa9, Hspb1, Hspb6, Hspb8, Id1, Idh2, Ier3, Ifitm3,
Itga3, Kif22, Klf2, Klf5, Klf6, Klf9, Krt18, Krt8, Krtcap2, Lamp1, Lars1, Lgals1, Litaf, Lmo4, M6pr, Marcks, Mcl1, Mcts1, Mdk, Mdm2, Metrn, Mrpl24, Mrpl53, Mrpl9, mt-Co2,
Mthfd2, Myadm, Myl12b, Myl6, Nanog, Ndufa12, Ndufa2, Ndufb6, Nedd8, Niban2, Nme1, Noct, Nop56, Nop58, Nr6a1, Nupr1, Nxt2, Odc1, Ooep, Oxct1, Pa2g4, Pabpc1, Pcbp1, Pdhb, Pdlim7,
Pfdn2, Phf5a, Phlda1, Pid1, Pkm, Plp2, Polr1h, Polr2g, Pop5, Ppic, Ppp1r18, Ppp1r2, Ppp2cb, Prc1, Prkacb, Prnp, Prr13, Psat1, Psenen, Psmb6, Psmd14, Psmd4, Ptp4a2, Rab15, Rab8a,
Rangap1, Rap1b, Rassf1, Rbms1, Rdm1, Reep3, Renbp, Rnf181, Rnu6, Rpl12, Rpl23, Rpl26, Rpl29, Rpl3, Rpl34, Rpl35, Rpl36a, Rpl37, Rpl38, Rpl41, Rpl7l1, Rpl9, Rplp1, Rplp2, Rpn2,
Rpp21, Rps11, Rps12, Rps16, Rps19, Rps2, Rps26, Rps29, Rps3, Rps4x, Rps8, Rras, Ryk, S100a10, S100a11, S100a6, Sbds, Sec61g, Serpinh1, Sif1, Slc2a3, Snrpb, Sparc, Sqstm1, Ssu72,
Sumo1, Tacstd2, Taf10, Tagln2, Tax1bp3, Tbca, Tceal9, Timmdc1, Timp1, Tmem184b, Tmem234, Tmem242, Tmem59, Tmsb10, Tmsb4x, Tnfrsf12a, Tpm1, Tpm4, Trappc4, Tuba1b, Tubb6, Ubl5, Uqcrc2, Uqcrh, Utp11,
Vps29, Xlr4a, Xtbd1, Ywhaz, Zfand3, Zic3, Zscan4c, Zwint, Zyx
